Gene list: CPC013 MCF7 6H-geldanamycin-10.0
Species: Homo sapiens
Database: Enrichr library LINCS L1000 Chem Pert
Set type: genes differentially expressed after treatment with a drug or compound
Resource: https://clue.io/

Up-regulated or higher (137):
- ABCC3 (ATP binding cassette subfamily C member 3)
- ACTG1 (actin gamma 1)
- ACTL7A (actin like 7A)
- ACTN2 (actinin alpha 2)
- ADAM20 (ADAM metallopeptidase domain 20)
- ADCYAP1 (adenylate cyclase activating polypeptide 1)
- AGRN (agrin)
- AKR1C2 (aldo-keto reductase family 1 member C2)
- ALPG (alkaline phosphatase, germ cell)
- AMHR2 (anti-Mullerian hormone receptor type 2)
- AMT (aminomethyltransferase)
- AMZ2 (archaelysin family metallopeptidase 2)
- AP1S1 (adaptor related protein complex 1 subunit sigma 1)
- APAF1 (apoptotic peptidase activating factor 1)
- APEH (acylaminoacyl-peptide hydrolase)
- ARHGAP6 (Rho GTPase activating protein 6)
- ARID4B (AT-rich interaction domain 4B)
- ASCC3 (activating signal cointegrator 1 complex subunit 3)
- ASGR2 (asialoglycoprotein receptor 2)
- ASIP (agouti signaling protein)
- ASMTL (acetylserotonin O-methyltransferase like)
- ATF2 (activating transcription factor 2)
- ATP11B (ATPase phospholipid transporting 11B (putative))
- ATXN7L1 (ataxin 7 like 1)
- AURKA (aurora kinase A)
- BAX (BCL2 associated X, apoptosis regulator)
- BEST2 (bestrophin 2)
- BIRC2 (baculoviral IAP repeat containing 2)
- C2CD2L (C2CD2 like)
- C5 (complement C5)
- CACNA1D (calcium voltage-gated channel subunit alpha1 D)
- CACNA1F (calcium voltage-gated channel subunit alpha1 F)
- CALM1 (calmodulin 1)
- CAMK2B (calcium/calmodulin dependent protein kinase II beta)
- CAPN1 (calpain 1)
- CAPN10 (calpain 10)
- CASQ2 (calsequestrin 2)
- CCDC144A (coiled-coil domain containing 144A)
- CCKBR (cholecystokinin B receptor)
- CCL25 (C-C motif chemokine ligand 25)
- CCNA2 (cyclin A2)
- CD164 (CD164 molecule)
- CD3E (CD3 epsilon subunit of T-cell receptor complex)
- CDC25A (cell division cycle 25A)
- CDKN2A (cyclin dependent kinase inhibitor 2A)
- CFH (complement factor H)
- CHRNA2 (cholinergic receptor nicotinic alpha 2 subunit)
- CHST5 (carbohydrate sulfotransferase 5)
- CNPPD1 (cyclin Pas1/PHO80 domain containing 1)
- CNTN1 (contactin 1)
- COCH (cochlin)
- COLGALT2 (collagen beta(1-O)galactosyltransferase 2)
- COQ8A (coenzyme Q8A)
- CRH (corticotropin releasing hormone)
- CRY2 (cryptochrome circadian regulator 2)
- CTBP2 (C-terminal binding protein 2)
- CTNNA1 (catenin alpha 1)
- CXCL11 (C-X-C motif chemokine ligand 11)
- DBNDD1 (dysbindin domain containing 1)
- DCUN1D4 (defective in cullin neddylation 1 domain containing 4)
- DECR2 (2,4-dienoyl-CoA reductase 2)
- DHRS12 (dehydrogenase/reductase 12)
- DHX9 (DExH-box helicase 9)
- DICER1 (dicer 1, ribonuclease III)
- DNAJB1 (DnaJ heat shock protein family (Hsp40) member B1)
- DNMT3L (DNA methyltransferase 3 like)
- DPM2 (dolichyl-phosphate mannosyltransferase subunit 2, regulatory)
- DSG2 (desmoglein 2)
- DST (dystonin)
- DUSP22 (dual specificity phosphatase 22)
- DUSP26 (dual specificity phosphatase 26)
- EDNRA (endothelin receptor type A)
- EIF1AY (eukaryotic translation initiation factor 1A Y-linked)
- ENSA (endosulfine alpha)
- EPN2 (epsin 2)
- GADD45A (growth arrest and DNA damage inducible alpha)
- GBE1 (1,4-alpha-glucan branching enzyme 1)
- GHR (growth hormone receptor)
- GOLGA1 (golgin A1)
- GRN (granulin precursor)
- GRTP1 (growth hormone regulated TBC protein 1)
- GTF2H3 (general transcription factor IIH subunit 3)
- H2BC21 (H2B clustered histone 21)
- HSPH1 (heat shock protein family H (Hsp110) member 1)
- IDUA (alpha-L-iduronidase)
- IGHM (immunoglobulin heavy constant mu)
- IKBKE (inhibitor of nuclear factor kappa B kinase subunit epsilon)
- IMPG1 (interphotoreceptor matrix proteoglycan 1)
- IQGAP1 (IQ motif containing GTPase activating protein 1)
- ITGB4 (integrin subunit beta 4)
- JAG2 (jagged canonical Notch ligand 2)
- KAT2B (lysine acetyltransferase 2B)
- KIAA0753 (KIAA0753)
- KIF3B (kinesin family member 3B)
- LOXL1 (lysyl oxidase like 1)
- MAP2K5 (mitogen-activated protein kinase kinase 5)
- MCOLN1 (mucolipin TRP cation channel 1)
- MELK (maternal embryonic leucine zipper kinase)
- MXI1 (MAX interactor 1, dimerization protein)
- NFIB (nuclear factor I B)
- NOP14-AS1 (NOP14 antisense RNA 1)
- NTRK1 (neurotrophic receptor tyrosine kinase 1)
- PACSIN3 (protein kinase C and casein kinase substrate in neurons 3)
- PDLIM1 (PDZ and LIM domain 1)
- PLS1 (plastin 1)
- PLXDC1 (plexin domain containing 1)
- PLXNB1 (plexin B1)
- PODXL (podocalyxin like)
- POGLUT2 (protein O-glucosyltransferase 2)
- POLR2J (RNA polymerase II subunit J)
- POP5 (POP5 ribonuclease P/MRP subunit)
- POU3F2 (POU class 3 homeobox 2)
- PPIG (peptidylprolyl isomerase G)
- PRPF18 (pre-mRNA processing factor 18)
- PRR5 (proline rich 5)
- PTK2B (protein tyrosine kinase 2 beta)
- RASA1 (RAS p21 protein activator 1)
- RELB (RELB proto-oncogene, NF-kB subunit)
- RPA2 (replication protein A2)
- SDHAF3 (succinate dehydrogenase complex assembly factor 3)
- SLC29A1 (solute carrier family 29 member 1 (Augustine blood group))
- SLC30A10 (solute carrier family 30 member 10)
- SLC38A6 (solute carrier family 38 member 6)
- SLC38A7 (solute carrier family 38 member 7)
- SNX6 (sorting nexin 6)
- SOD2 (superoxide dismutase 2)
- SPIDR (scaffold protein involved in DNA repair)
- SPINK2 (serine peptidase inhibitor Kazal type 2)
- SPPL2B (signal peptide peptidase like 2B)
- SQLE (squalene epoxidase)
- STIMATE (STIM activating enhancer)
- TAF7L (TATA-box binding protein associated factor 7 like)
- TCP11L1 (t-complex 11 like 1)
- THAP12 (THAP domain containing 12)
- VCAM1 (vascular cell adhesion molecule 1)
- ZC3H7B (zinc finger CCCH-type containing 7B)
- ZNF91 (zinc finger protein 91)

Down-regulated or lower (98):
ABHD2, ABO, ACSBG1, ADCY2, AFF1, AGER, AGPAT5, ALX4, AP1M2, ARHGAP25, ARHGEF12, ARID4B, ARID5B, ASGR1, ASMT, ATP2A3, ATP2B2, ATP6V1D, C3, CABIN1, CACNA1I, CADM4, CAMSAP1, CCDC170, CCHCR1,
CD3G, CDH3, CEP164, CERS4, CISD1, CLSPN, CNN3, COL6A1, CSNK1G1, CSPG5, CTNND1, CYLD, DBP, DDT, DMAC2L, DNAAF2, DOCK6, DPP6, DSCC1, DUSP4, EDA, EEF1G, EGFL6, ERAP1, EXTL3,
FAM13A, FAM171A1, FBN1, GABRQ, GGCX, GNAS, GPR161, HEMK1, HERC2P3, HIVEP2, HLA-DMA, HOXA10, HRH3, HUNK, HUS1, ITCH, JPT2, KXD1, LINC01565, LPGAT1, METRN, MNAT1, MOG, NOSIP, NRAS,
NUP210, NUSAP1, OPLAH, PCM1, PLK1, PPP1R17, RAB3GAP1, RAC2, RFC2, RFX5, RGS10, SESN1, SLC19A4P, SMNDC1, TMCO1, TMEM97, TRAPPC6A, TUBB6, TXNL4B, UFM1, ZNF148, ZSCAN12, ZYX
